Set: TOP2B
Species: Homo sapiens
Database: Harmonizome dataset CM4AI KOLF21J CRISPRi Gene Perturbation Atlas
Description: topoisomerase (DNA) II beta 180kDa. This gene encodes a DNA topoisomerase, an enzyme that controls and alters the topologic states of DNA during transcription. This nuclear enzyme is involved in processes such as chromosome condensation, chromatid separation, and the relief of torsional stress that occurs during DNA transcription and replication. It catalyzes the transient breaking and rejoining of two strands of duplex DNA which allows the strands to pass through one another, thus altering the topology of DNA. Two forms of this enzyme exist as likely products of a gene duplication event. The gene encoding this form, beta, is localized to chromosome 3 and the alpha form is localized to chromosome 17. The gene encoding this enzyme functions as the target for several anticancer agents and a variety of mutations in this gene have been associated with the development of drug resistance. Reduced activity of this enzyme may also play a role in ataxia-telangiectasia. Alternative splicing of this gene results in two transcript variants; however, the second variant has not yet been fully described. [provided by RefSeq, Jul 2008] (NCBI Entrez Gene Database, 7155)
Set type: gene perturbation
Association: gene-gene perturbation associations by differential expression of gene A following perturbation of gene B
Measurement: gene expression by RNA-seq

Increased expression (220):
TENT5D, ISM2, STYXL2, APOH, PGAM2, FMO1, ZNF324B, PAX6, MUC1, HCK, MYOM2, TM4SF20, SLC4A9, ADAM7, MAGEB17, OR52N2, GCNT3, IRX4, GTSF1, H4C13, ARGFX, PIH1D2, SPAM1, AKAP3, HES3,
CNTNAP4, NDST4, CYP3A4, CEMP1, TNFRSF13B, ENPP3, SLFN11, OR10G4, SIRPB2, RGPD4, FAM161B, CRYAA, AIPL1, HMX1, ATOH1, FGF9, TMEM200C, NPIPA3, SMO, TRPV3, LYNX1, ADAD2, GPR26, C19orf67, ASPA,
MSC, TYRP1, MROH2A, SIX6, OPRM1, FIMP1, SLC2A2, ABCC11, ABCC12, ASB5, TMEM190, TBX10, VEGFD, MPIG6B, CPNE8-AS1, SPAAR, GLYATL1B, IHO1, ACP4, CLEC20A, TEX13D, FAM240C, GATA3, FAM107A, CCIN,
TEX53, SLC35D3, ATP13A4, RS1, P2RY6, HNF4A, NTRK1, MTNR1B, TRIM60, LTK, ADIG, MTMR11, RASAL3, MIP, TLR1, DNASE2B, AXDND1, FAM240A, SLC4A1, MAPK11, ACKR1, NUTM2A, CD27, DDX4, ZFP92,
POTEJ, RGS4, HK3, CFAP126, FGF10, SV2B, TESPA1, ZNF703, ITGB7, MRLN, GNA15, PRR33, PRH2, RPA4, PCDHGB5, ZNF366, NGB, PRTN3, CYBB, LOXHD1, GPBAR1, TEX26, FSHR, CLIC5, MB,
ZNF596, THEM5, FAM135B, GOLGA8J, P2RX6, OR10G3, CHST5, PLA1A, LRRC38, FOXP3, MAMLD1, IL36R, RANBP3L, PCDHGA7, P2RY12, ERICH3, IL27, SFTA2, TTC22, DRC7, PTCRA, ELAVL3, TNFRSF1B, PCDHA9, POLR2J2,
STK35, PLAC8, LGR6, CHADL, SHMT2, GALNT14, TARDBP, CTBP1, ITGAV, HNRNPA1, HPS5, RPL4, RTL8A, TRMT11, GALNT12, C4orf46, RTN1, PROM1, MARCKSL1, ZNF417, INTS7, ATRAID, OSBPL2, HTT, TRRAP,
NASP, RPS21-DT, LCMT2, STARD5, ROM1, CHRNA4, GET4, ALDH1A1, IL15RA, VSTM2B, EEA1, SUSD2, ENSA, SHB, RASSF9, NCR1, DSCAM, ASB6, CWC27, ERC1, COP1, CDV3, IFT38, PASK, C9orf40,
SDF2, CDCA7, SNAP23, NPR1, NEK6, ZDHHC24, CCDC167, BANF1, CHFR, EIF3B, PPM1F, VTI1A, TCEANC2, SCAMP1, FRZB, AGBL1, GRPEL2, COL12A1, SPEF2, KCNH2

Decreased expression (110):
- SLC26A8 (solute carrier family 26 member 8)
- VENTX (VENT homeobox)
- LRRC66 (leucine rich repeat containing 66)
- SHROOM1 (shroom family member 1)
- PCDH15 (protocadherin related 15)
- KCNK17 (potassium two pore domain channel subfamily K member 17)
- DNAJB13 (DnaJ heat shock protein family (Hsp40) member B13)
- TAL2 (TAL bHLH transcription factor 2)
- CAPN11 (calpain 11)
- NHLRC1 (NHL repeat containing E3 ubiquitin protein ligase 1)
- SERPINA5 (serpin family A member 5)
- PDCL2 (phosducin like 2)
- PRSS51 (serine protease 51)
- IGFL4 (IGF like family member 4)
- AOC3 (amine oxidase copper containing 3)
- SLC35G5 (solute carrier family 35 member G5)
- ASAH2 (N-acylsphingosine amidohydrolase 2)
- C8orf48 (chromosome 8 open reading frame 48)
- IRX1 (iroquois homeobox 1)
- PRDM1 (PR/SET domain 1)
- MST1R (macrophage stimulating 1 receptor)
- CNGB3 (cyclic nucleotide gated channel subunit beta 3)
- LRRK2 (leucine rich repeat kinase 2)
- KLHL10 (kelch like family member 10)
- CISH (cytokine inducible SH2 containing protein)
- GADL1 (GAD like acidic amino acid decarboxylase 1)
- RAB36 (RAB36, member RAS oncogene family)
- HLA-DMB (major histocompatibility complex, class II, DM beta)
- TMEM31 (transmembrane protein 31)
- FLACC1 (flagellum associated containing coiled-coil domains 1)
- SFRP4 (secreted frizzled related protein 4)
- ZNF843 (zinc finger protein 843)
- LECT2 (leukocyte cell derived chemotaxin 2)
- PROZ (protein Z, vitamin K dependent plasma glycoprotein)
- ZNF488 (zinc finger protein 488)
- GFRA2 (GDNF family receptor alpha 2)
- ACE (angiotensin I converting enzyme)
- EPSTI1 (epithelial stromal interaction 1)
- C7orf25 (chromosome 7 open reading frame 25)
- RCN1 (reticulocalbin 1)
- PIDD1 (p53-induced death domain protein 1)
- ZNF451 (zinc finger protein 451)
- KCTD18 (potassium channel tetramerization domain containing 18)
- KIFBP (kinesin family binding protein)
- EMP3 (epithelial membrane protein 3 (MAM blood group))
- SPICP3 (Spi-C transcription factor pseudogene 3)
- ATP13A2 (ATPase cation transporting 13A2)
- TOP2B (DNA topoisomerase II beta)
- GPC4 (glypican 4)
- SPATA45 (spermatogenesis associated 45)
- CDHR1 (cadherin related family member 1)
- CIRBP (cold inducible RNA binding protein)
- RBPMS (RNA binding protein, mRNA processing factor)
- ADIPOR2 (adiponectin receptor 2)
- GABRA2 (gamma-aminobutyric acid type A receptor subunit alpha2)
- DHDDS (dehydrodolichyl diphosphate synthase subunit)
- CDK3 (cyclin dependent kinase 3)
- HYAL1 (hyaluronidase 1)
- RUNDC3B (RUN domain containing 3B)
- DPYD (dihydropyrimidine dehydrogenase)
- PPP1R42 (protein phosphatase 1 regulatory subunit 42)
- CMKLR2 (chemerin chemokine-like receptor 2)
- CWC25 (CWC25 spliceosome associated protein)
- DLGAP1 (DLG associated protein 1)
- USP3 (ubiquitin specific peptidase 3)
- KLHL12 (kelch like family member 12)
- PAH (phenylalanine hydroxylase)
- ANKRD7 (ankyrin repeat domain 7)
- CATSPERQ (catsper channel auxiliary subunit theta)
- ZNF343 (zinc finger protein 343)
- WIZ (WIZ zinc finger)
- ZNF428 (zinc finger protein 428)
- PRKAG2 (protein kinase AMP-activated non-catalytic subunit gamma 2)
- GABRB1 (gamma-aminobutyric acid type A receptor subunit beta1)
- CYP46A1 (cytochrome P450 family 46 subfamily A member 1)
- DNAAF19 (dynein axonemal assembly factor 19)
- PPEF1 (protein phosphatase with EF-hand domain 1)
- BRWD1 (bromodomain and WD repeat domain containing 1)
- ROCK1 (Rho associated coiled-coil containing protein kinase 1)
- GPCPD1 (glycerophosphocholine phosphodiesterase 1)
- NAP1L2 (nucleosome assembly protein 1 like 2)
- RFTN2 (raftlin family member 2)
- ABCB6 (ATP binding cassette subfamily B member 6 (LAN blood group))
- FCHO1 (FCH and mu domain containing endocytic adaptor 1)
- MAN2C1 (mannosidase alpha class 2C member 1)
- ADRA2B (adrenoceptor alpha 2B)
- NICN1 (nicolin 1, tubulin polyglutamylase complex subunit)
- ZNF222 (zinc finger protein 222)
- PKLR (pyruvate kinase L/R)
- C11orf52 (chromosome 11 open reading frame 52)
- NPAS2 (neuronal PAS domain protein 2)
- LRP5 (LDL receptor related protein 5)
- TBC1D12 (TBC1 domain family member 12)
- ENTPD6 (ectonucleoside triphosphate diphosphohydrolase 6)
- HMCN1 (hemicentin 1)
- PLA2G7 (phospholipase A2 group VII)
- UPF3A (UPF3A regulator of nonsense mediated mRNA decay)
- ZNF212 (zinc finger protein 212)
- C1orf94 (chromosome 1 open reading frame 94)
- DHX30 (DExH-box helicase 30)
- TPH2 (tryptophan hydroxylase 2)
- NTS (neurotensin)
- UCHL1 (ubiquitin C-terminal hydrolase L1)
- ERBB4 (erb-b2 receptor tyrosine kinase 4)
- FASTKD1 (FASTK mitochondrial RNA regulator 1)
- PER2 (period circadian regulator 2)
- NDC1 (NDC1 transmembrane nucleoporin)
- RYR1 (ryanodine receptor 1)
- OXLD1 (oxidoreductase like domain containing 1)
- BNIP1 (BCL2 interacting protein 1)
